Organism: Homo sapiens
Source: Harmonizome dataset NIBR DRUG-seq U2OS MoA Box Gene Expression Profiles
Set type: drug perturbation
Association: gene-drug perturbation associations by differential expression of gene following drug perturbation
Measurement: gene expression by RNA-seq

Increased expression (12):
BLOC1S1, PPDPF, SERP1, MCRS1, TIMM44, C6orf58, PSMD12, M6PR, RNF181, RHOG, CYP27A1, TRMT112

Decreased expression (3):
JPT1 CDKN3 RPL11

Set: AC-90-QA75_0.01uM
Dose=0.01uM, Benzenesulfonamide, 4-amino-3,5-dichloro- (Novartis, 89607)
Link: https://pubchem.ncbi.nlm.nih.gov/compound/89607
